# BRD-K12502280_TG-101348_SKBR3_3_h_3.33_um

Organism: Homo sapiens
Source: Harmonizome dataset LINCS L1000 CMAP Signatures of Differentially Expressed Genes for Small Molecules
Set type: small molecule perturbation
Association: gene-small molecule associations by differential expression of gene following small molecule perturbation
Measurement: gene expression by L1000 assay

Increased expression (52):
- 1060P11.3
- BAX (BCL2 associated X, apoptosis regulator)
- BST2 (bone marrow stromal cell antigen 2)
- CCNF (cyclin F)
- CD52 (CD52 molecule)
- CLDN10 (claudin 10)
- DAPK1 (death associated protein kinase 1)
- DDIT4 (DNA damage inducible transcript 4)
- EEF1A2 (eukaryotic translation elongation factor 1 alpha 2)
- EIF5A (eukaryotic translation initiation factor 5A)
- FAM120A (family with sequence similarity 120 member A)
- FBN2 (fibrillin 2)
- FBXO21 (F-box protein 21)
- FLRT3 (fibronectin leucine rich transmembrane protein 3)
- FOLR1 (folate receptor alpha)
- GABBR2 (gamma-aminobutyric acid type B receptor subunit 2)
- GPX1 (glutathione peroxidase 1)
- GRB10 (growth factor receptor bound protein 10)
- H1-2 (H1.2 linker histone, cluster member)
- H2AC6 (H2A clustered histone 6)
- H2BC12 (H2B clustered histone 12)
- H2BC12L (H2B clustered histone 12 like)
- H2BC5 (H2B clustered histone 5)
- HDGFL3 (HDGF like 3)
- HLA-C (major histocompatibility complex, class I, C)
- HOPX (HOP homeobox)
- JUN (Jun proto-oncogene, AP-1 transcription factor subunit)
- KCNJ16 (potassium inwardly rectifying channel subfamily J member 16)
- LAPTM4B (lysosomal protein transmembrane 4 beta)
- LMO4 (LIM domain only 4)
- LRRN3 (leucine rich repeat neuronal 3)
- MYRF (myelin regulatory factor)
- NEB (nebulin)
- NEFH (neurofilament heavy chain)
- PEG10 (paternally expressed 10)
- PNMA8A (PNMA family member 8A)
- PPP1R3C (protein phosphatase 1 regulatory subunit 3C)
- PRKCI (protein kinase C iota)
- RPL38 (ribosomal protein L38)
- RRAGD (Ras related GTP binding D)
- SESN1 (sestrin 1)
- SLC1A1 (solute carrier family 1 member 1)
- SLC38A1 (solute carrier family 38 member 1)
- SNAP25 (synaptosome associated protein 25)
- SSBP2 (single stranded DNA binding protein 2)
- STAT1 (signal transducer and activator of transcription 1)
- TBC1D31 (TBC1 domain family member 31)
- TNPO1 (transportin 1)
- TOR1A (torsin family 1 member A)
- UBE2S (ubiquitin conjugating enzyme E2 S)
- ZNF331 (zinc finger protein 331)
- ZNF91 (zinc finger protein 91)

Decreased expression (105):
- NUPR1 (nuclear protein 1, transcriptional regulator)
- ACTN1 (actinin alpha 1)
- ADIPOQ (adiponectin, C1Q and collagen domain containing)
- RNASE4 (ribonuclease A family member 4)
- SFRP4 (secreted frizzled related protein 4)
- LY96 (lymphocyte antigen 96)
- MT1F (metallothionein 1F)
- BGN (biglycan)
- MT1M (metallothionein 1M)
- ELAPOR1 (endosome-lysosome associated apoptosis and autophagy regulator 1)
- PLIN1 (perilipin 1)
- RARRES1 (retinoic acid receptor responder 1)
- S100A9 (S100 calcium binding protein A9)
- C1orf54 (chromosome 1 open reading frame 54)
- MT1X (metallothionein 1X)
- GLUL (glutamate-ammonia ligase)
- TCN1 (transcobalamin 1)
- XBP1 (X-box binding protein 1)
- TFF3 (trefoil factor 3)
- CCL19 (C-C motif chemokine ligand 19)
- FABP4 (fatty acid binding protein 4)
- FGFR2 (fibroblast growth factor receptor 2)
- KLF10 (KLF transcription factor 10)
- C1S (complement C1s)
- RNASE1 (ribonuclease A family member 1, pancreatic)
- MARCKSL1 (MARCKS like 1)
- CHI3L1 (chitinase 3 like 1)
- LAMB3 (laminin subunit beta 3)
- COL3A1 (collagen type III alpha 1 chain)
- IL7R (interleukin 7 receptor)
- FBLN1 (fibulin 1)
- CRLF1 (cytokine receptor like factor 1)
- DENND2D (DENN domain containing 2D)
- EFNA1 (ephrin A1)
- GPX2 (glutathione peroxidase 2)
- SLC39A8 (solute carrier family 39 member 8)
- SLC35A3 (solute carrier family 35 member A3)
- INHBA (inhibin subunit beta A)
- LAMC2 (laminin subunit gamma 2)
- DNAJC12 (DnaJ heat shock protein family (Hsp40) member C12)
- APOD (apolipoprotein D)
- SERPINB5 (serpin family B member 5)
- MSX1 (msh homeobox 1)
- CLEC11A (C-type lectin domain containing 11A)
- TOB1 (transducer of ERBB2, 1)
- CYP4B1 (cytochrome P450 family 4 subfamily B member 1)
- GEM (GTP binding protein overexpressed in skeletal muscle)
- CCN2 (cellular communication network factor 2)
- NDRG1 (N-myc downstream regulated 1)
- EPCAM (epithelial cell adhesion molecule)
- LUM (lumican)
- SPDEF (SAM pointed domain containing ETS transcription factor)
- CEACAM5 (CEA cell adhesion molecule 5)
- GLRX (glutaredoxin)
- CBR3 (carbonyl reductase 3)
- ASPN (asporin)
- AGR2 (anterior gradient 2, protein disulphide isomerase family member)
- IGF1 (insulin like growth factor 1)
- IDO1 (indoleamine 2,3-dioxygenase 1)
- CCL2 (C-C motif chemokine ligand 2)
- MAFB (MAF bZIP transcription factor B)
- CA12 (carbonic anhydrase 12)
- HBB (hemoglobin subunit beta)
- ITGBL1 (integrin subunit beta like 1)
- MCAM (melanoma cell adhesion molecule)
- SFN (stratifin)
- ALCAM (activated leukocyte cell adhesion molecule)
- ESR1 (estrogen receptor 1)
- SERPINF1 (serpin family F member 1)
- KRT17 (keratin 17)
- PROM1 (prominin 1)
- C4BPA (complement component 4 binding protein alpha)
- KRT5 (keratin 5)
- RAPGEF5 (Rap guanine nucleotide exchange factor 5)
- IPO13 (importin 13)
- TM4SF1 (transmembrane 4 L six family member 1)
- AKAP7 (A-kinase anchoring protein 7)
- VCAN (versican)
- CLDN3 (claudin 3)
- DEPP1 (DEPP autophagy regulator 1)
- G0S2 (G0/G1 switch 2)
- KRT15 (keratin 15)
- VTCN1 (V-set domain containing T cell activation inhibitor 1)
- QDPR (quinoid dihydropteridine reductase)
- HES1 (hes family bHLH transcription factor 1)
- COL1A1 (collagen type I alpha 1 chain)
- CRABP2 (cellular retinoic acid binding protein 2)
- ADIRF (adipogenesis regulatory factor)
- COMP (cartilage oligomeric matrix protein)
- CCL21 (C-C motif chemokine ligand 21)
- CLU (clusterin)
- CCL8 (C-C motif chemokine ligand 8)
- NEDD9 (neural precursor cell expressed, developmentally down-regulated 9)
- DCN (decorin)
- PRKCD (protein kinase C delta)
- ARID4B (AT-rich interaction domain 4B)
- FGB (fibrinogen beta chain)
- ANO1 (anoctamin 1)
- VDR (vitamin D receptor)
- ACKR1 (atypical chemokine receptor 1 (Duffy blood group))
- MMP9 (matrix metallopeptidase 9)
- CXCL14 (C-X-C motif chemokine ligand 14)
- SORBS2 (sorbin and SH3 domain containing 2)
- CRIP1 (cysteine rich protein 1)
- S100P (S100 calcium binding protein P)
